Gene set: TCAIM
Organism: Homo sapiens
Source: Harmonizome dataset CM4AI KOLF21J CRISPRi Gene Perturbation Atlas
Set type: gene perturbation
Association: gene-gene perturbation associations by differential expression of gene A following perturbation of gene B
Measurement: gene expression by RNA-seq
T cell activation inhibitor, mitochondrial.  (NCBI Entrez Gene Database, 285343)

Increased expression (237):
TEKT1, TMPRSS4, TMEM100, CX3CL1, MYPN, PCDHB6, FBXO40, ZNF484, PTGDR, LRRC31, HAS1, FOXA2, KLLN, C1QTNF9, RSPH6A, DDX43, VCX, CTRC, CHCT1, TRMT10B, SCN2B, KLHL1, RALYL, COLEC10, SLC25A41,
MS4A4E, SLC25A47, SLC26A9, NDUFA10, PCDHB8, PLIN4, CYTIP, DNASE1L2, SPAM1, CABP4, CEP295NL, KCNE1, CD68, PNOC, MISP, IL2RA, TAS2R19, PTGS2, CLEC14A, SPHK1, THSD1, SPP2, LCN12, TNS4, MEI1,
SSTR5, SULT6B1, TAL2, ABCG5, TNFRSF4, CACNG1, MS4A15, EDDM3A, OR2AJ1, GPR21, ERLN, SAG, ASB9, SHROOM4, TTR, XKR3, CMKLR1, UGT2A1, HNF1B, NPIPB6, LRRC73, CEACAM7, HTRA4, CD300LF, THSD8,
CLEC20A, MEIOSIN, H2AC1, JAML, BNIP5, DEPP1, RAB6D, SEPTIN14, ST6GALNAC2, PLEK2, VCX3B, BARX2, FOXD1, RLBP1, RGS9BP, HHEX, PDILT, SIX6, OR5P3, TMPRSS11F, HMGCLL1, DNAJC5B, DMP1, MAP1LC3A, ZBTB16,
GLIPR1L2, ATP2B3, OVOL1, GJD4, PRRT4, KLRF1, CXCL11, CATSPER3, DSG1, EDAR, IMMT, DNAJC22, GOLGA6D, FAM177B, NIPAL4, TAF7L, TRIM55, GABRR3, PCDHGA2, EVPLL, LMOD2, PRM1, CLRN1, AQP7, TDP1,
PDCD1, KRT17, ERMN, SHOX2, DYDC1, TESPA1, UBQLNL, AQP8, IL1B, ITGA8, CHI3L2, VAV1, NFKBIB, CLEC1A, KLHDC1, CPN2, SKA1, CCNA2, FKBP1A, FBXO15, STRAP, GDPD3, RBM26, OR52N4, CYP26B1,
TIPE2, SIAH3, TEX12, CTXN2, EXT2, ITGB6, COL9A2, GJC2, NLRP3, IFNE, RNASE9, LHX1, SGCA, FGF7, TGM1, KRTAP4-1, CD226, PRSS27, PPP1R3C, GPR78, NPR3, TARDBP, CD34, CACNG3, ASCL5,
SLC22A7, NMUR1, SLC22A9, GH1, PPEF2, ETV6, PTGDS, PHOSPHO2-KLHL23, HMX3, AZIN2, LONP1, LDHC, SLC28A1, CDC25B, SPACA3, NNMT, FCAR, CHRNB4, FAM219A, ADHFE1, CNIH2, EPHX2, ANXA11, BORCS7, AGO1,
LY75, CCDC71L, RNASEH2C, TMEM63B, KCNK13, WDR72, HAL, KATNA1, GABARAPL2, RPL7, DENND6A, PALM, MRPL9, PLAGL2, DSC2, TK1, GARNL3, PDHB, DTX3, HOOK2, ZNF283, CLTB, RUFY1, DHX38, NAA30,
RIOX2, DCUN1D5, PCDHGA5, ITGB8, NRL, GLMP, SNAP29, FAM32A, RPS6, EEA1, NPIPB4, TMEM64

Decreased expression (141):
EBF1 CAPN3 N4BP2L2 DCST2 GPR34 TMEM154 WASF3 MYB PGM2 CPNE5 PCDHA4 IL34 DPF1 ZNF230 KCNG2 UBN2 TCF24 ZXDB MECR NPIPB7 PXDC1 PRSS50 TMEM81 GGN DENND6B
MMP28 SGPP2 GNRHR KCNJ2 FCRL5 CSE1L RGPD6 GAP43 SP6 RNF157 LPO HRH1 PLEKHG7 CNDP1 GRHL3 DCHS2 ADAMTS4 TMEM217 GLB1L2 LTB4R2 PLN CPS1 JCAD STRA6 NARS1
MARCHF10 UBXN10 GTF2H5 EZR SHISAL2A LOC122526780 ANKS1B LIPT2-AS1 FAM240C CFI CPEB3 KLK5 ZNF843 BMPER TRPC7 ZNF782 MTFR2 GCOM1 FMO3 REP15 SIT1 IL4R INHA ADAM7 CRHR1
LIN7A PCDH19 ZDHHC20 GPKOW ZNF554 ADGRE5 ARHGEF26 IMPDH1 HPSE2 CCDC184 ATP8A2 PARP4 POP5 CRK RBM25 ATP2A3 ETV5 TCAIM ULK4 GFOD2 TTC7A EDRF1 MIER2 SLC23A2 RHOG
ERCC5 RAB15 SUGCT TRMT5 ZBTB33 LOXL3 TENT2 TPTE2 GSK3B SPCS2 SRGAP3 FOXO1 PCF11 LONP2 UST SRD5A1 CHST1 NAT14 AFF4 IST1 GRB14 YPEL1 RTN4RL2 EMC7 KLHL4
NDEL1 SP140L C2CD2L SELENOK CES3 DNAJB7 ARHGDIG TTLL7 NMNAT3 GDE1 EFNA3 JSRP1 DNAJC14 SMTNL1 MAB21L1 KLHL32
